# GABBR2 knockdown 96h HA1E

Organism: Homo sapiens
Source: Enrichr library L1000 Kinase and GPCR Perturbations
Set type: genes differentially expressed after knockdown, knockout, mutation or overexpression of the named gene
Resource: https://clue.io/

Up-regulated or higher (300):
MSL3, DUSP2, ZC3H7B, PDPR, DCPH1, PPAT, LMTK1, LY9, MAGEC3, B4GALT2, ZC3H13, ARFIP2, AKR1A1, SH2D1A, SNN, PPEF2, VEGFD, GNRH1, TAS2R7, XKR8, SNTB2, CLK4, AAMP, DDX1, SSX5,
MROH7, ST20, TSPO2, CPLANE1, ZMPSTE24, PTPN1, MUSK, E2F6, DGKE, SLC37A4, PACRG, POLR1E, MAP3K20, PDCD11, COX10, RPL31, H2BC7, ITGAX, EIF2S1, RPS6, NKX3-1, ADGRE3, OR12D2, ST18, YIPF5,
FHL1, AUH, TMEM11, GNA12, CCDC33, DYNC2I1, MED31, GRM7, SH2B2, AGFG2, CREBZF, STS, MBP, ARID3B, SYNPO2L, PRKD1, ACOT7, MIP, TMEM165, LCOR, SMAD9, IQSEC3, PEX5L, SHH, OPRK1,
MTF1, STK3, USP9X, COLQ, TAL1, SLC14A1, MLLT1, FSTL3, FLJ11710, NDUFB11, EIF2B5, SLC43A1, EIF3F, CCNA1, HCN4, MID1IP1, CD40LG, SATB1, TACC1, C14orf93, APOLD1, LILRP2, PAFAH1B2, ZNF41, DNAI2,
MKRN3, DHRS7, DDX5, SIRT3, ACTL6A, PRDM10, NFRKB, PIK3CG, CSNK2A2, MTNR1B, GRIK3, EIPR1, CHRND, CLK3, MSRA, OBP2A, WAS, SEZ6L, REV1, PDE4C, INTS3, KISS1, GIGYF2, IGLV2-23, DRC11,
KERA, KRTAP1-1, CHI3L1, H2BC10, MLL4, VTI1B, ENY2, KRT75, NEUROD4, GFPT1, SLC35B1, IKZF2, BRCA1, ULK4, ROBO4, LOC100128640, SYNJ2, MYCL, ZNF592, CRK, TRADD, DHCR7, DUSP8, NFKB2, NR3C1,
TUBA4B, MYCBP, B9D2, ZNF835, IL22, DNASE2B, CCDC87, GCM1, ANK1, NFATC3, FOXO1, ESRRA, RASSF7, HSPA9, NOP16, PPAN, SLC17A4, SLC5A2, SMR3A, MYBPC3, ZNF185, HOXB8, PLA2G6, ZNF672, PTGS2,
DNASE2, CNTFR, SIGLEC15, EPB41, HTR6, ACTR8, MANBA, SIGLEC5, AQP4, FNDC4, H1-2, TSKS, CCNA2, CDON, SLC5A7, DYNC1I2, KCNC1, FBXL2, SBF1, KIAA0087, BTN2A2, INSIG1, GP9, UTP18, TOMM70,
MAGEH1, TET3, GABRG3, H2BC6, LRRC19, RASAL2, APOO, NEK2, SLC5A4, GUF1, SLC30A4, B3GALT1, MIPEP, ADAM18, KCNA1, STAT5B, AHCYL2, MORF4L2, MPL, ZNF778, MEAK7, C1QL1, KCNAB2, CDADC1, MKRN7P,
HERC2P3, ERG, TMEM160, EYA3, FGF9, TXNRD3, ABHD11, GPRC5C, LYRM1, SLC36A1, ADARB2, NPY6RP, PLEKHF1, MYL12A, KIRREL1, OR7E24, MAK, CLEC4E, RPL7, CRYBA1, ATP2B3, HRC, TCL1B, GBX1, CIITA,
MC2R, NAP1L3, KIF25-AS1, MYB, NLGN3, LTA4H, GRM3, UBE2O, ZFP2, MAST3, RRP12, MLLT3, TRBV10-2, ATOX1, EPB41L3, CROCC, PFKFB2, COL2A1, IFNA21, KLHL24, OR2S2, ZNF287, CTIF, SZT2, KEAP1,
DPH5, CCDC170, SMR3B, TFAM, SCGB1D1, RPL10L, LLPH, KIR2DL1, JAM3, DNAH2, IDI1, CLTC, PSMG2, PFKFB4, PRKCH, CAV3, ATF2, ELOVL5, ST3GAL1, NOS1, PHLDB1, PABPC3, SPX, IFNA2, GPR39

Down-regulated or lower (300):
CTSF, GAS2L1, PSPN, LPL, SLC18A1, ECHDC1, HPGD, H2AC4, DPF3, IFNA6, RPS23, CLBA1, TUBAL3, ERAP1, TRMT9B, ZKSCAN4, BRSK2, RECQL5, SENP3, RAP2B, YIPF3, AFF2, LRFN4, VENTXP1, EPB41L4A-DT,
TBC1D8, GPR37L1, GID4, BTK, GRTP1, SVIL, CNOT4, SFT2D2, NPR1, KLK3, H3-3B, MAN1A2, MMRN1, FLT4, YBX3, GPR107, LDB1, PPP1R17, S1PR2, FGF5, C2CD5, RIOK2, CTLA4, MSH4, TYW1,
SLC25A30, ATP5PB, KLF17P1, C1orf21, PSMD8, STX2, TCF25, RADX, COX6A1, SMARCC2, SIRT4, EIF5A2, MYH11, IPO9, SHC1, H2BC15, SULT4A1, HS3ST2, GNAT1, UBA3, TBCC, ATP13A2, PIK3R4, IL17RC, TDRD3,
MBL1P, IDE, JAKMIP2, TP53TG5, TIMELESS, PAF1, EVI5, HEXA-AS1, MYO9A, ORMDL2, SLC18A3, GSDMD, ZNF410, MYO15A, SCNN1G, DES, FETUB, ZNF593, XYLB, AMH, DIAPH2-AS1, IL5RA, ZCCHC4, SMIM2, PCYT1A,
BECN1, DIAPH2, LOC729799, GLMN, NTRK1, ZNF688, EDRF1, OPRM1, C8orf44, GPS2, GDE1, NAGLU, ZBTB44, MUS81, FRS3, POLH, SDC1, RNF25, GTSE1, CDC20, PGGT1B, PCDHA2, ZNF821, PPWD1, ABCA3,
RAD52, TTC23, B9D1, ZNF174, KLF12, NXT1, RRP7A, EPB41L4A, RPN1, CEP63, RBMXL2, TMEM121, PPIA, ABCC9, KDM4C, GRB7, FAM114A2, KCNA3, SPOP, SLC67A1-AS, TOR1A, ACAP2, PPFIBP1, PLEKHA8P1, TMEM214,
RABEP1, TLX2, NUP160, UNC93A, TMEM238L, ABCB11, SLC30A10, KRT85, BBS1, GOSR2, CASKIN2, REPS1, SSTR5, FUBP1, PEX11B, SPATA31C2, PLEKHA5, URGCP, LTBP3, LHX1, MAP4K2, TDRKH, RASSF8, PAFAH2, SURF2,
FANCL, MMP26, VPS13D, BABAM1, FAM131B, GLE1, FCN2, CHM, PAGR1, ADGRL1, SAMD14, TRPM8, OR2H1, NKAIN1, HMGN2, CLEC4M, GTF2B, CYB5R3, FLAD1, GPR22, PLA2G3, GBX2, ZAP70, HTR7, ZBED4,
RBM34, P2RX3, EGOT, LOC282997, OCLM, EXOG, CDK13, SEC31A, ACTG2, GALT, KLHL20, POU5F1B, MOCS2, ZNF84, SLC6A2, ZHX3, NIPSNAP1, CD207, PROS1, CENPI, ZNF358, PMEPA1, ZXDB, KIAA0319L, PVT1,
GPR32, TMX4, FEV, EDNRB, PRUNE1, CCL23, SLC18A2, GCFC2, LIG4, CPEB3, FASTKD4, IREB2, MRPS14, SSH1, ZNF391, FBXO24, MKS1, PTEN, ITGB3, NDST3, LGALS2, NECTIN2, NT5C, PPP1R12A, QRICH1,
LOC100287483, ZNF549, HCG4B, SNPH, LSR, HYAL2, DNM1, CENPU, AAAS, KDM5B, DCAKD, MIA3, DUS4L, MAP2K3, H4C1, IHH, WASHC3, KCNC2, ITPR2, LOC100129250, SYT1, PKN1, SLC24A1, TRIOBP, RAB40AL,
SLC1A6, CGREF1, UNKL, KCNAB3, PSMC3IP, PP14571, ZBTB39, RAD51C, YTHDC2, VPS28, RANGRF, COMMD9, PSMA5, DESI1, PIGA, FOXL1, FANCG, FMO4, NOX4, DDT, HOXD12, GAPDHS, TTC31, TBC1D22B, ROM1
